LJP006 MDAMB231 3H-withaferin-a-10
Homo sapiens, Enrichr library LINCS L1000 Chem Pert

Set type: genes differentially expressed after treatment with a drug or compound
Resource: https://clue.io/

Up-regulated or higher (56):
- ATF3 (activating transcription factor 3)
- BAG3 (BAG cochaperone 3)
- BTG2 (BTG anti-proliferation factor 2)
- CCL4 (C-C motif chemokine ligand 4)
- CD69 (CD69 molecule)
- CHAC1 (ChaC glutathione specific gamma-glutamylcyclotransferase 1)
- CHI3L1 (chitinase 3 like 1)
- CHI3L2 (chitinase 3 like 2)
- CTSB (cathepsin B)
- DNAJB1 (DnaJ heat shock protein family (Hsp40) member B1)
- DUSP1 (dual specificity phosphatase 1)
- DUSP2 (dual specificity phosphatase 2)
- EGR1 (early growth response 1)
- EGR2 (early growth response 2)
- EGR3 (early growth response 3)
- FGB (fibrinogen beta chain)
- FOS (Fos proto-oncogene, AP-1 transcription factor subunit)
- FOSB (FosB proto-oncogene, AP-1 transcription factor subunit)
- GADD45A (growth arrest and DNA damage inducible alpha)
- GSN (gelsolin)
- HBB (hemoglobin subunit beta)
- HERPUD1 (homocysteine inducible ER protein with ubiquitin like domain 1)
- HMGCS1 (3-hydroxy-3-methylglutaryl-CoA synthase 1)
- HMOX1 (heme oxygenase 1)
- HSPA1A (heat shock protein family A (Hsp70) member 1A)
- HSPA6 (heat shock protein family A (Hsp70) member 6)
- HSPH1 (heat shock protein family H (Hsp110) member 1)
- IER2 (immediate early response 2)
- IFI27 (interferon alpha inducible protein 27)
- IGKV1-5 (immunoglobulin kappa variable 1-5)
- INSIG1 (insulin induced gene 1)
- ITM2A (integral membrane protein 2A)
- JMJD6 (jumonji domain containing 6, arginine demethylase and lysine hydroxylase)
- JUNB (JunB proto-oncogene, AP-1 transcription factor subunit)
- KRT14 (keratin 14)
- MCL1 (MCL1 apoptosis regulator, BCL2 family member)
- MME (membrane metalloendopeptidase)
- NR4A1 (nuclear receptor subfamily 4 group A member 1)
- NRIP1 (nuclear receptor interacting protein 1)
- OLFML3 (olfactomedin like 3)
- PDGFRA (platelet derived growth factor receptor alpha)
- PEG3 (paternally expressed 3)
- PIK3R1 (phosphoinositide-3-kinase regulatory subunit 1)
- POU2AF1 (POU class 2 homeobox associating factor 1)
- RGS2 (regulator of G protein signaling 2)
- SERPINB1 (serpin family B member 1)
- SERPINH1 (serpin family H member 1)
- SGK1 (serum/glucocorticoid regulated kinase 1)
- SLC1A1 (solute carrier family 1 member 1)
- SLC2A3 (solute carrier family 2 member 3)
- SPON2 (spondin 2)
- TBPL1 (TATA-box binding protein like 1)
- TFPI2 (tissue factor pathway inhibitor 2)
- TM4SF4 (transmembrane 4 L six family member 4)
- XBP1 (X-box binding protein 1)
- ZFP36 (ZFP36 zinc finger CCCH-type)

Down-regulated or lower (52):
- NR2F1 (nuclear receptor subfamily 2 group F member 1)
- GALNT7 (polypeptide N-acetylgalactosaminyltransferase 7)
- GATA3 (GATA binding protein 3)
- DDIT4 (DNA damage inducible transcript 4)
- DNAJC12 (DnaJ heat shock protein family (Hsp40) member C12)
- AHR (aryl hydrocarbon receptor)
- H2BC5 (H2B clustered histone 5)
- CEACAM6 (CEA cell adhesion molecule 6)
- CSTA (cystatin A)
- PVALB (parvalbumin)
- MICAL2 (microtubule associated monooxygenase, calponin and LIM domain containing 2)
- DHRS3 (dehydrogenase/reductase 3)
- PTX3 (pentraxin 3)
- HOPX (HOP homeobox)
- GATA6 (GATA binding protein 6)
- LDLRAD4 (low density lipoprotein receptor class A domain containing 4)
- RNF128 (ring finger protein 128)
- NFKBIA (NFKB inhibitor alpha)
- CPE (carboxypeptidase E)
- NFIB (nuclear factor I B)
- ARL4C (ARF like GTPase 4C)
- MYOF (myoferlin)
- COL13A1 (collagen type XIII alpha 1 chain)
- LIMCH1 (LIM and calponin homology domains 1)
- ERBB2 (erb-b2 receptor tyrosine kinase 2)
- IKZF1 (IKAROS family zinc finger 1)
- KCTD12 (potassium channel tetramerization domain containing 12)
- FBP1 (fructose-bisphosphatase 1)
- BHLHE40 (basic helix-loop-helix family member e40)
- DPYSL3 (dihydropyrimidinase like 3)
- WWTR1 (WW domain containing transcription regulator 1)
- PTGS1 (prostaglandin-endoperoxide synthase 1)
- ITGBL1 (integrin subunit beta like 1)
- IER3 (immediate early response 3)
- EFEMP1 (EGF-like fibulin extracellular matrix protein 1)
- TSPAN12 (tetraspanin 12)
- AMIGO2 (adhesion molecule with Ig like domain 2)
- HES1 (hes family bHLH transcription factor 1)
- RGS5 (regulator of G protein signaling 5)
- F2R (coagulation factor II thrombin receptor)
- MAP7 (microtubule associated protein 7)
- FGFR3 (fibroblast growth factor receptor 3)
- TM4SF1 (transmembrane 4 L six family member 1)
- CPB1 (carboxypeptidase B1)
- SDC4 (syndecan 4)
- THBS1 (thrombospondin 1)
- TMEM123 (transmembrane protein 123)
- CYP4B1 (cytochrome P450 family 4 subfamily B member 1)
- LTF (lactotransferrin)
- FZD7 (frizzled class receptor 7)
- IGFBP2 (insulin like growth factor binding protein 2)
- KCNE4 (potassium voltage-gated channel subfamily E regulatory subunit 4)
